# LARP4B

Organism: Homo sapiens
Source: Harmonizome dataset LINCS L1000 CMAP CRISPR Knockout Consensus Signatures
Set type: gene perturbation
Association: gene-gene associations by differential expression of gene A following perturbation of gene B
Measurement: gene expression by L1000 assay

La ribonucleoprotein domain family, member 4B. This gene encodes a member of an evolutionarily conserved protein family implicated in RNA metabolism and translation. Members of this family are characterized by the presence of an La motif, which is often located adjacent to one or more RNA recognition motifs (RRM). Together, the two motifs constitute the functional region of the protein and enable its interaction with the RNA substrate. This protein family is divided into five sub-families: the genuine La proteins and four La-related protein (LARP) sub-families. The protein encoded by this gene belongs to LARP sub-family 4. It is a cytoplasmic protein that may play a stimulatory role in translation. [provided by RefSeq, Oct 2012] (NCBI Entrez Gene Database, 23185)

Increased expression (250):
RPS4Y1, FGFR3, EIF1AY, NUSAP1, KDM5D, DCXR, OLFM4, PTCH1, ENO2, PRDX2, SLC37A4, SPINK5, CCNF, S100A7, HBB, GSTA4, CLCA1, CHEK2, SPRR1B, PI3, SERPINB4, PRC1, SYNGR3, ANXA6, OLFM1,
HMGB2, LGALS13, CDC42EP4, DLGAP5, LY6D, IDH2, DEFA5, DUOX2, EPHB2, LIG1, CCP110, CDH3, PHLDA1, DNASE1L3, KRT1, SPRR1A, GATM, SERPINB3, RPA3, MOXD1, DHCR24, LMNB1, SUCLG2, TFF3, XPO7,
ELOVL6, CST3, TECR, CIT, NEK2, NHERF1, IFITM2, NEIL3, EMP2, THYN1, POLE2, GGH, FOXM1, AKR1B10, SCD, NCAPD3, BMP4, SUB1, COPS7A, OIP5, TMEM38B, NMU, TYRP1, PKIA, HADHA,
IGFBP2, BIRC5, REG3A, PTTG1, PLK1, LYZ, DDX3Y, SDC1, ANP32E, C1R, CXCL14, TMPO, SHCBP1, FABP1, ZBTB18, FABP7, DMD, KIF18B, ALDOC, DEFA6, SPARC, ARID4A, LEPR, F12, SLC6A8,
FASN, ARL6IP1, ASH2L, PRIM1, TMPRSS11D, SPRR2B, RACGAP1, RAPSN, RHCG, ERLIN2, RPS5, UNG, LTBP1, NETO2, TPI1, FLOT2, HMGB3, IGFBP4, TRMT5, CRYBG1, IGFBP5, ALDH7A1, PRKDC, RMI1, FBXO5,
SEMA4C, NUCKS1, VCAM1, PSIP1, SMAGP, COQ2, IMPA2, IFITM1, SORD, FXYD6, MYBL1, DENND2B, CALML3, KRT13, NRN1, PAFAH1B3, EPAS1, BEX1, MCM5, NES, CD320, GNAI1, GPSM2, INSIG1, SPCS3,
CEP15, ALDH3A1, VSNL1, LRP4, SORBS3, CEACAM7, CPOX, KHK, ECI2, KIF15, TSPAN7, DHFR, KLK12, HPF1, MAD2L1, ICMT, ASF1B, TMT1A, NPM3, CFI, EXTL2, MPHOSPH9, H1-10, MCM2, SLC2A4RG,
OPHN1, PKM, DUT, SPC25, HMGB1, MYBL2, SCD5, LSM2, TFPI, ALDH4A1, AGA, SNRNP40, SERPINF2, GINS2, EEF1A2, COG4, FBL, PIMREG, PCCA, CASP1, NR2F2, TMEM176A, B3GNT1, RNF43, ATP10B,
JCHAIN, NT5DC2, GAMT, CENPF, TCTN2, NUP37, ALDH1A1, BNIP3, DACH1, TOP2A, SLC3A1, KRT6A, ADH5, SUV39H1, GPI, KLK13, TMEM45A, RPIA, MAT2B, GLB1, LORICRIN, CYP2C18, REG1B, UBE2S, IL13RA2,
LMNB2, CETN2, RPS6KA1, PSRC1, KRT15, APOC2, LBR, PRMT1, FXYD1, KIF20A, KIFC1, TARDBP, DES, CENPU, FBXO11, TPX2, KIF4A, CDCA4, ATP1A1, FGFBP1, MT2A, L1TD1, C7, MT1H, NCAPG2

Decreased expression (247):
MAP7, HSPA1A, KRT7, XIC, SCGB2A1, SCGB1D2, AMIGO2, PEG10, ASS1, HMOX1, ZNF91, SSBP2, SLC38A1, CHAC1, PLAAT3, CDKN1A, DNAJC12, ATF3, SCGB2A2, KLF6, SLPI, H2AC6, SFRP4, H2BC5, HSPA6,
AKR1C3, FN1, TM4SF1, CD55, AKR1C2, COG7, MYC, RGCC, WDR7, CPM, MVP, INHBA, CRIP1, EGFL6, MUC16, SGCE, DNAJB2, ABCG1, GADD45A, ZKSCAN1, NVL, BIK, NEU1, TIPARP, MFAP5,
KRT17, FTH1, MICAL2, POSTN, MYOF, EGR1, EPCAM, GUSBP3, SLC26A2, RRAGC, RBMS1, POLR2D, CLGN, KLHL24, AZGP1, RELB, PMAIP1, HSPH1, MIR22HG, CXCL10, COL15A1, AKAP9, CP, IRS2, PERP,
KYNU, WSB1, BEX4, MAP1LC3B, DDIT3, PIEZO2, PPP1R15A, RGS16, CCN2, PRSS23, ZNF331, SGK1, DEPTOR, CRYAB, CRK, AGAP1, CDR2L, FHL2, GPRC5A, CXCL8, CD14, IER5, NPC1, POLDIP2, MYRF,
TIMM22, CTTN, GULP1, LAMB3, SLC7A7, SCUBE2, G0S2, TENT5A, GNAS, EFNA1, HSP90AA1, UPK1B, KMT5B, PAEP, PODXL, INPP4B, TFRC, BTG2, GAB2, FABP4, RABGAP1L, ARMCX3, CXADR, OPTN, H2BC12,
MXRA5, UCP2, CTSA, ADIPOQ, LMCD1, S100P, SNAI2, H1-2, SIK1, FOXO1, CD52, IRAG2, IRF7, EHF, ARHGEF3, VTCN1, CFB, DOCK9, HSPA5, PFKP, SLC7A11, DUSP10, SLC17A5, CREM, INAVA,
SLC2A6, WASL, FOLR1, NUDT9, RND3, NEAT1, NR4A2, RIPK2, JMJD1C, ZMAT3, ZDHHC6, PIP, SLCO3A1, KIAA0040, ANKRD12, SLC1A3, IFRD1, CHORDC1, PPFIA1, IGF2R, ZNF165, ASNS, CPE, PROM1, SOX4,
SERPINA5, IL1B, COL11A1, SNHG32, THBS2, LIMCH1, OAZ3, NT5C2, KRT23, RAB11FIP1, IFI27, YPEL5, TMPRSS4, GADD45B, NUPR1, SCARB2, ZBTB35, MARCHF6, NOX4, FNDC3B, TUFT1, AKR1C1, BAZ2B, BTG1, RABGGTB,
EDNRA, BHLHE41, ZNF83, MBNL2, SLC1A1, P4HA2, DNAJA1, SQSTM1, ST6GALNAC5, ZNF586, ATP9A, COL10A1, ADAM12, SKAP2, LIMK2, EGR2, LHFPL2, DDX21, ATP6V1C1, RYBP, TNFRSF10B, TPD52L1, IFI6, SLC38A2, H2BC21,
TFPI2, CEL, SC5D, RAP1GAP2, CYB5R2, PRSS21, CLDN7, TGFBR3, AMDHD2, ANTXR1, CXCL13, HSPB1, RAB9A, ANXA1, BRD4, SLC20A1, PXDC1, PPARG, PICALM, PLK3, KRT81, MX1

Link: https://ncbi.nlm.nih.gov/gene/23185
